Gene set: Olaparib
Species: Homo sapiens
Database: Enrichr library LINCS L1000 Chem Pert Consensus Sigs
Set type: genes differentially expressed after treatment with a drug or compound
Resource: https://maayanlab.cloud/sigcom-lincs/#/Download

Up-regulated or higher (250):
ABCB6, ACKR3, ACTA2, ACTG2, ACTN2, ADM, AGR2, AKAP12, AKAP7, AKR1B10, AKR1C1, AKR1C2, AKR1C3, ALDH1A1, ALDH1A2, ALDH1A3, ALDH3A1, APOL1, AREG, ARHGAP32, ARID4B, ASCC3, ASPH, ATP2A2, B4GAT1,
BBS1, BDH1, BLCAP, BMP2, BST2, BTG2, CCL2, CCL20, CCND1, CCND2, CCNG1, CD200, CD83, CD93, CDKN1A, CEACAM1, CEACAM5, CES1, CFI, CH25H, CHST2, CLCA2, CNN1, COL15A1, COL4A5,
COL4A6, COL5A2, COLEC12, CRNN, CROT, CRYBG1, CSE1L, CSTA, CTSE, CTSH, CXCL1, CXCL2, CXCL8, CXCR4, DDB2, DES, DHRS2, DHRS3, DIXDC1, DLD, DUOX2, DUSP6, FABP5, FAM13A, FAS,
FBLN1, FDXR, FERMT1, FGFBP1, FHL1, FHL2, FILIP1L, FOXF1, FUCA1, FXYD3, G0S2, GDF15, GINS2, GJA1, GLT8D2, GNG11, GPC3, GPI, GPX1, GPX2, GPX3, GSN, GSTM3, GSTP1, GYS1,
HAT1, HBB, HERC6, HES1, HHEX, HLA-B, HNMT, IDH2, IER3, IFI16, IFT57, IGF1, IGFBP2, IGFBP5, IGFBP6, IGSF3, IL1RN, IL6, IL6ST, IRS1, ITGA6, ITM2A, KLF4, KLK12, KRT13,
KRT6A, KRT6B, LAMA3, LAMA4, LAMB1, LAMB3, LCN2, LGALS3BP, LIF, LIG1, LIPG, LTBP3, LY6D, LYZ, MAF, MAOA, MCM5, MDFIC, MDK, MDM2, MFAP4, MGP, MMP1, MPZL2, MUC5AC,
MX1, MYBPC1, MYH10, NBL1, NDN, NID1, NID2, NMB, NME4, NRIP1, NT5DC2, NTS, OGN, OXA1L, PBX1, PCLAF, PCNA, PDLIM4, PDZRN3, PEG3, PFKP, PHLDA3, PI3, PIDD1, PITX1,
PLA2G2A, PLAC8, PLAT, PLOD2, PLTP, PPARG, PPIF, PROCR, PTGIS, RBP1, REG1A, REG3A, RGS2, RHCG, RRM1, RRM2, SCD5, SDC2, SERPINB2, SERPINB3, SERPINB5, SERPINB6, SERPINB9, SESN1, SETBP1,
SFRP1, SIK1, SMAD3, SMARCA1, SNRNP25, SOCS1, SORD, SOX4, SPON2, SPRR1A, SPRR1B, SPRR2B, SPRR3, SPRY1, SRC, SRPX, SRPX2, STC1, STOM, TBX3, TFF1, TFF3, TFPI2, TGFBI, TGM2,
TIGAR, TIPARP, TLE4, TMPRSS11D, TMPRSS11E, TMPRSS4, TNC, TNFAIP3, TNFAIP8, TNFRSF10B, TNFRSF21, TOP1, TP63, TRIM22, TSPAN6, TSPYL1, TUBB6, TYMS, UCP2, VCAN, VWF, WNT5A, WWTR1, ZMAT3, ZWINT

Down-regulated or lower (240):
ACTN4, ADGRG2, AGAP1, AGTR1, ALCAM, ANKRD10, APC, AQP9, ARL8B, ARNT2, ASNS, ASPM, ASS1, ATF4, ATF5, ATP2B1, AUTS2, AVIL, AVL9, BANP, BCAT1, BEX3, BGN, BICRAL, BIRC2,
BRD4, CALML5, CBS, CDC20, CDK19, CDKN1B, CDKN3, CEBPG, CEP135, CERS2, CHAC1, CHI3L1, CHIC2, CLC, CLDN3, CLGN, CLIC4, CLIC5, COL11A1, COMP, CRBN, CRISP3, CRYAB, CSGALNACT2, CTBS,
CTH, CTSD, CUTA, CYP4B1, DDAH1, DDIT3, DENND1B, DEPDC1, DKK1, DMTF1, DNAJC12, DNAJC6, DSTN, EGR1, EIF1, ELF5, EN1, ENPP4, EPYC, EVI2A, FCGR3B, FGFR4, FNBP1, FOLR1, FOXD1,
FPR1, FTH1, GAB2, GAS6, GDI1, GGH, GPER1, GPM6B, GPNMB, GRB10, GRB7, GTF3A, GTSE1, GULP1, HAUS3, HDAC9, HERPUD1, HMGCS1, HMOX1, HPCAL1, HSD17B11, HSPA13, HSPA2, HSPA6, HTRA1,
IDS, IFNAR1, IFRD1, IL7R, INHBE, IRAK1, IRS2, ITPRID2, JCHAIN, JMJD6, KCNS3, KIF14, KIF18A, KIF20A, KIF23, KIF5B, KLF11, KLK5, LAMP1, LAPTM4A, LIMCH1, LRRC15, MAGEA12, MAGEA3, MAGEA6,
MBP, MCTP1, MFAP3L, MFAP5, MICAL2, MMP7, MT1F, MT1G, MT1H, MT1M, MT1X, MTHFD2, MYBL1, NNMT, NPC1, NR1D2, NRBF2, NUDCD3, NUPR1, NVL, OPN3, OXTR, PADI2, PAPSS2, PAWR,
PDP1, PDZD8, PHF1, PHF20, PHGDH, PIEZO1, PIK3CA, PKN1, PKP2, PLAAT3, PLEKHM1, PLK1, PLXNC1, PODXL, PPBP, PPM1B, PPT1, PRG2, PSAT1, PSPH, PTPRK, RAB8A, RABAC1, RALA, RANBP9,
RAP2A, RAPGEF5, RBM41, RIMS3, RNASE1, RND3, RNF187, RRAGC, RRS1, RTN3, SAP30, SCGB1D2, SCGB2A1, SCGB2A2, SCRG1, SDCBP, SEC14L1, SEC62, SERINC5, SLAMF7, SLC26A2, SLC31A2, SLC34A2, SLC39A8, SLC3A2,
SLC7A1, SLC7A5, SLPI, SMG1, SMIM7, SORT1, SOS2, SP2, SPIN1, SQSTM1, ST6GALNAC5, STC2, STXBP2, SUPV3L1, SURF1, SV2C, TAGLN, TANK, TAX1BP3, TCEA1, TDP2, TEX30, TGFB1, TMPRSS3, TNNT1,
TPD52L2, TPP1, TRIB3, TRIM36, TSC22D3, TTLL7, TXNRD1, TYROBP, UBE2S, VAT1, VEGFA, VTCN1, WT1, ZFAND1, ZIC1
